Fedratinib (hydrochloride hydrate)_NCI-H460
Homo sapiens, Harmonizome dataset Tahoe Therapeutics Tahoe 100M Perturbation Atlas

Fedratinib (hydrochloride hydrate) perturbation in NCI-H460 cell line (Tahoe Therapeutics)

Set type: drug perturbation
Association: gene-drug perturbation associations by differential expression of gene following drug perturbation
Measurement: gene expression by RNA-seq

Increased expression (100):
MCL1, CD55, GBE1, HSP90B1, EFNA5, STC1, SLC2A3, FN1, NPAS2, IGFBP3, LIMCH1, CANX, DOCK4, EPB41L3, FNDC3A, PITPNC1, AKAP13, DCBLD2, AGAP1, HERC4, FLNB, TBC1D8, ELL2, ESYT2, CXCL8,
BZW1, NBEAL1, TNFAIP3, FMNL2, DYNC1H1, COPA, PDGFA, GDA, ITPRID2, SRGAP1, USP34, GRAMD1B, DNER, SCD, SMOC1, FNIP1, ACTG1, ERRFI1, PABPC1, PHLDA1, P4HB, PJA2, ANXA1, ADAMTS6, PGK1,
LDHA, TM4SF1, BIRC6, BNIP3L, KMT2E, PCBP2, ARRDC3, MSN, SH3KBP1, P4HA1, PCBP3, EEF1A1, ATP13A3, PPFIBP1, CNOT2, INHBA, UBA6, GPRC5A, NBAS, SEC31A, FAM13A, IGF2BP3, KMT2C, TGFBR1, PTPN12,
SDK1, VMP1, PYGL, MACF1, FNDC3B, AVL9, COL4A6, ZNF638, ARHGAP5, IQGAP1, JMJD1C, DST, CD44, CRIM1, NDRG1, TFPI2, HIVEP2, RGS2, AUTS2, HSPA9, IL1RAP, GPC6, ENO1, CTBP2, PICALM

Decreased expression (100):
PDE4D CDH11 COL5A2 TMSB10 PTMA NALF1 PLCB1 RPLP1 RPS24 CYP1B1 RPL35A COL8A1 PDE3A TXNRD1 SLC7A11 RPS6 RPL26 HSP90AA1 SMYD3 PDE10A FTL SLC39A8 RPL37A RPS19 RPL23
RPS8 P3H2 HNRNPA2B1 PLEKHA5 RPL34 DPP10 TPT1 RPL19 HSPA5 GNAS SPOCK1 SLC7A2 RPL12 RPLP2 ZC3HAV1 AKR1C1 HSPD1 RPL36 ANK3 PALLD ANTXR1 RPS3 RPL9 RPS12 PBX1
NEK7 CENPF RPS21 KIAA0825 RPS29 PRKN RPL13A RPL11 RPL38 RPS25 RPS27A RPL35 NAP1L1 MDM2 HNRNPU NOP58 NUCKS1 RPS16 RPS2 ATP5F1E YBX1 RPL36A RPL7A CDH13 PRDX1
ABCC2 WSB1 DHX9 RACK1 RPS23 HMGB1 CACNA2D3 S100A10 HNRNPH1 TRIO PDE1A ASPM RPS17 RPL5 AOPEP RBMS3 CADM2 ISG15 RPL37 GREM2 RPS14 PDE7B RPS5 RPL28 RPS27
